# Transdifferentiation Resistance Castration-Resistant Prostate GSE92721 1

Organism: Mus musculus
Source: Enrichr library RNAseq Automatic GEO Signatures Mouse
Set type: genes differentially expressed between conditions of a GEO RNA-seq study

Up-regulated or higher (250):
2200002D01Rik, 2900026A02Rik, AA986860, Abca15, Abhd17c, AC168977.2, Acer3, Adar, Ahcy, Ahnak, Anpep, Anxa1, Anxa3, Apobr, Por, Arg1, Arhgap27, Arhgap42, Arl4c, Arpc1b, Atp10b, B3gnt3, Bak1, Barx2, BC100530,
Bcl3, Bhlhe40, Bnip3, Bsg, Btg2, Ca8, Capn8, Capza1, Cbr2, Cd14, Cd164, Cd276, Cd44, Cdc50b, Cdh1, Cdkn2a, Cerk, Chmp2b, Ckmt1, Cldn7, Clic1, Clip4, Cnot6, Col17a1, Cp,
Csnk1e, Csprs, Ctnnb1, Ctss, Cx3cl1, Cxadr, Cxcl15, Cxcl2, Cyba, Cyp2f2, Dcp2, Dennd4c, Dhrs3, Dio1, Dmbt1, Dram2, Dtx3l, Dusp16, Eif2ak2, Elf4, Enc1, Ephb3, Epsti1, Ext1, Fam107b,
Fam124a, Fam162a, Fam3c, Fat1, Fbrsl1, Fosl2, Fxyd3, Gadd45b, Gapdh, Gm10243, Gm10443, Gm12663, Gm7582, Gne, Gpr137b, Gpx2, Gsdmc2, Gsdmc3, Gsto1, H2-D1, Helz2, Ifit1, Ifitm3, Igfbp3, Il10rb,
Irf1, Irf2bp2, Irf7, Irgm1, Itgb8, Jup, Kcne3, Kif19a, Kif3b, Klf3, Kpna2, Krt15, Krt4, Lad1, Lama5, Lasp1, Lgals3bp, Lgals4, Lrg1, Lsr, Ltbp2, Ly6a, Ly6e, Lypd8, Macc1,
Mal2, Mapk13, Lpcat4, Mif, Mlkl, Mpeg1, mt-Atp8, Muc17, Myl12b, Myo1e, Naip5, Nbeal2, Nedd9, Nfkb1, Nfkb2, Nfkbiz, Npepps, Nt5c2, Nupr1, Oas1a, Oas2, Oas3, Oasl2, Onecut2, Pafah1b3,
Parp14, Parp9, Pde7a, Per2, Pik3r3, Pklr, Pkm, Pld2, Plek, Plekha2, Plekhb2, Plxnb2, Pmepa1, Ppp1r9a, Prag1, Prmt2ip, Psmb10, Psmb8, Psmb9, Psme1, Ptgfrn, Rab27a, Reg3b, Reg3g, Rigi,
Rnf186, Rpl35a-ps2, Rpl35a-ps3, Rpl35a-ps4, Rpl35a-ps6, Rtp4, Runx1, Runx2, S100a11, S100a14, Sack1e, Sat1, Scnn1a, Sdcbp2, Sema3f, Serpinb5, Sfn, Shisa5, Six1, Six3, Slc40a1, Slc4a7, Slc60a1, Slfn2, Slfn5,
Socs6, Xdh, Sox2, Sp100, Sp110, Specc1, Spint1, Spns2, Sppl2a, Stard3, Stat1, Steap4, Sult1c2, Tac1, Tacstd2, Tanc1, Tap1, Tap2, Tapbp, Tbl1xr1, Tcirg1, Tff2, Tfrc, Tgfbr2, Tgif1,
Tjp3, Tlr2, Tlr3, Tmem63a, Tmem64, Tmprss4, Tnfrsf12a, Tnfsf10, Tprn, Trim12c, Trim25, Trim30a, Tspan14, Txnrd1, Tyro3, Ugt2b34, Usp33, Vill, Vsig10, Wfdc2, Xaf1, Zdhhc13, Zfp7, Zfp750, Znrf1

Down-regulated or lower (250):
1110065P20Rik, A4galt, Abcb6, Abi2, Acad8, Acadsb, Acrv1, Adgrf1, Adrm1b, Agpat1, Ahcyl, Akr1b1, Aldh18a1, Aldh2, Aldh7a1, Angel1, Ankrd24, Anxa6, Asb16, Asns, Atp13a2, Atp5mc2, Atp6v1c2, Axin2, Bcas3,
Bcat2, Bckdha, Bckdhb, Bckdk, Bglap3, Bhlha15, Bkgd, C1rb, C2cd5, Cacfd1, Camsap3, Ccpg1, Cd59a, Cdpf1, Cirbp, Clpp, Col4a4, Col4a6, Coq8a, Cox7c-ps1, Crip2, Cst3, Dad1, Ddhd2, Deptor,
Dgcr6, Dixdc1, Dohh, Dpagt1, Dynlt1b, Echdc2, Echs1, Eef2k, Ehhadh, Eif2b4, Ern1, Fau, Fcgbpl1, Fermt2, Fpgs, Gars1, Gata3, Gata3os, Gcat, Gcdh, Get4, Gga2, Glce, Gle1, Gm10163,
Gm10288, Gm10709, Gm1110, Gm13123, Gm15427, Gm17131, Gm45038, Gm4540, Gm5148, Gm5874, Gm8199, Gm9625, Gm9726, Gm9761, Gm9794, Gnmt, Gpt2, Grk1, Gsdma, Gstm2, Gstz1, H13, Hagh, Ppox, Hdac10,
Hyi, Ica1, Ifrd2, Ift46, Il11ra1, Ilk, Iscu, Jmjd8, Khdrbs3, Klf15, Krtcap2, Kyat1, Kyat3, L2hgdh, Lama2, Ldhb, Lrrc3c, Luzp2, Macrod1, Magix, Mars1, Mccc2, Mcfd2, Mettl17, Mettl27,
Mlxipl, Mpdz, Mrgpra9, Msrb1, Mt1, Mthfd2, Mturn, Mylk, Ndufa7, Nipsnap2, Nomo1, Nop53, Nphs1, Npr1, Nudt22, Id3, P4htm, Pck2, Pcp4l1, Pde8b, Pfdn5, Pfkm, Pgm5, Phf1, Phf20,
Phyh, Pink1, Plcb4, Plpp5, Pomgnt1, Ppp1r36, Prdx6-ps2, Preb, Prodh, Psat1, Psen2, Psenen-ps, Ptgs1, Ptprq, Pttg1, Tns1, Pycr2, Rab3a, Rab3d, Rabac1, Rcn1, Rexo2, Rnf149, Rnf5, Rorb,
Rpl10, Rpl10a, Rpl12, Rpl27, Rpl31, Rpl32, Rpl35a, Rpl35rt, Rpl37rt, Rpl5, Rpl9-ps7, Rps14, Rps18, Rps19, Rps23, Rps27rt, Rps28, Rps4x, Rps5, Rps7-ps3, Sars1, Satb1, Sec61g, Serp1, Sh3glb2,
Siral2, Slc11a2, Slc22a1, Slc25a28, Slc25a29, Slc39a7, Slc50a1, Slc7a1, Slc7a4, Slc7a5, Smim19, Sod1, Sord, Sox12, Spag7, Spcs3, Srm, Srpra, Ssr4, Stat5a, Sugp1, Svip, Tcf7, Tesk2, Tfdp2,
Tgfbr3, Tgm4, Tk2, Tle2, Tmed3, Tmem160, Tmem181b-ps, Tmem214, Tmem47, Tpd52l1, Tspan15, Tspyl2, Tspyl4, Ttc38, Uba5, Uba52, Use1, Vamp1, Vars1, Wars1, Wdr45, Yif1b, Yipf2, Zdhhc3, Zfp488

Study: GSE92721
